Gemfibrozil_A-427
Homo sapiens, Harmonizome dataset Tahoe Therapeutics Tahoe 100M Perturbation Atlas

Gemfibrozil perturbation in A-427 cell line (Tahoe Therapeutics)

Set type: drug perturbation
Association: gene-drug perturbation associations by differential expression of gene following drug perturbation
Measurement: gene expression by RNA-seq

Increased expression (100):
HSP90AB1, HSP90AA1, RRM2, YAP1, PDE4D, HMGA2, RAB7A, SCD, ZSWIM6, LDHA, ADIPOR2, INTS6, SMC4, HSP90B1, PPP6R3, ACTG1, ASPH, ITGB1, HSPD1, HNRNPA2B1, DNAJC5, NAP1L1, UBC, BRD2, ZNF638,
HIVEP2, CSNK1A1, RTN4, DENND5A, TPM3, HSPH1, SYNE2, HUWE1, DIAPH3, ERO1A, SET, TPR, APLP2, CTNNA1, RAPGEF6, TPX2, SLC7A11, EIF4A2, TPI1, MBD5, OSBPL8, TBL1XR1, DDX5, ZEB1, PRELID2,
IMMP2L, GSK3B, ENO1, DNAJA1, RCOR1, NPM1, ATAD2, UBR4, POLA1, GOLGB1, POTEF, TUBA1B, ANKRD17, MACF1, ANKS1B, CTNND1, PCM1, USP53, FNIP1, INTS4, HSPA9, LPP, MED13, JMJD1C, ROCK2,
WWOX, SPDYA, TRA2B, HSPA8, VMP1, NUCKS1, PIK3R3, SMCHD1, TTC3, TAS2R14, SEMA3C, GBE1, ITGA2, SON, PSMD14, TFPI, SDK1, KDM4C, KTN1, CALR, PTGES3, HNRNPC, H3-3B, USP9X, HELLS

Decreased expression (100):
- VIM (vimentin)
- TMSB10 (thymosin beta 10)
- SEMA3A (semaphorin 3A)
- NR5A2 (nuclear receptor subfamily 5 group A member 2)
- DPYD (dihydropyrimidine dehydrogenase)
- SMURF2 (SMAD specific E3 ubiquitin protein ligase 2)
- RPS6 (ribosomal protein S6)
- CELF2 (CUGBP Elav-like family member 2)
- STARD4 (StAR related lipid transfer domain containing 4)
- RPL35A (ribosomal protein L35a)
- RPLP1 (ribosomal protein lateral stalk subunit P1)
- PCDH7 (protocadherin 7)
- RPS19 (ribosomal protein S19)
- GAPDH (glyceraldehyde-3-phosphate dehydrogenase)
- CNRIP1 (cannabinoid receptor interacting protein 1)
- ERBB4 (erb-b2 receptor tyrosine kinase 4)
- ALDH1A1 (aldehyde dehydrogenase 1 family member A1)
- MYL12B (myosin light chain 12B)
- RPL23 (ribosomal protein L23)
- NLGN1 (neuroligin 1)
- RPL36 (ribosomal protein L36)
- SYT1 (synaptotagmin 1)
- FTL (ferritin light chain)
- RPL34 (ribosomal protein L34)
- RPS27 (ribosomal protein S27)
- RPS16 (ribosomal protein S16)
- RASAL2 (RAS protein activator like 2)
- RPL19 (ribosomal protein L19)
- S100A6 (S100 calcium binding protein A6)
- RPL37A (ribosomal protein L37a)
- SRGAP1 (SLIT-ROBO Rho GTPase activating protein 1)
- RPS23 (ribosomal protein S23)
- RPS14 (ribosomal protein S14)
- RPL8 (ribosomal protein L8)
- EIF1 (eukaryotic translation initiation factor 1)
- ZBTB20 (zinc finger and BTB domain containing 20)
- RPS21 (ribosomal protein S21)
- RPL12 (ribosomal protein L12)
- RPL36A (ribosomal protein L36a)
- UAP1 (UDP-N-acetylglucosamine pyrophosphorylase 1)
- DLC1 (DLC1 Rho GTPase activating protein)
- CMIP (c-Maf inducing protein)
- EGLN1 (egl-9 family hypoxia inducible factor 1)
- RPS29 (ribosomal protein S29)
- LARP1 (La ribonucleoprotein 1, translational regulator)
- PHLDA1 (pleckstrin homology like domain family A member 1)
- RPS8 (ribosomal protein S8)
- CXADR (CXADR cell adhesion molecule)
- RPLP2 (ribosomal protein lateral stalk subunit P2)
- RPL38 (ribosomal protein L38)
- AHNAK (AHNAK nucleoprotein)
- CMSS1 (cms1 ribosomal small subunit homolog)
- RPL28 (ribosomal protein L28)
- WDR43 (WD repeat domain 43)
- PRR16 (proline rich 16)
- HSPB1 (heat shock protein family B (small) member 1)
- RPS12 (ribosomal protein S12)
- RPL11 (ribosomal protein L11)
- RPL27A (ribosomal protein L27a)
- RPS20 (ribosomal protein S20)
- RPL26 (ribosomal protein L26)
- ANKRD12 (ankyrin repeat domain 12)
- KLC1 (kinesin light chain 1)
- OXR1 (oxidation resistance 1)
- NCEH1 (neutral cholesterol ester hydrolase 1)
- MATR3 (matrin 3)
- ATP5F1B (ATP synthase F1 subunit beta)
- ASTN2 (astrotactin 2)
- EEF2 (eukaryotic translation elongation factor 2)
- NDUFV2 (NADH:ubiquinone oxidoreductase core subunit V2)
- MMP12 (matrix metallopeptidase 12)
- SNCA (synuclein alpha)
- KLHL24 (kelch like family member 24)
- KPNB1 (karyopherin subunit beta 1)
- S100A9 (S100 calcium binding protein A9)
- MAP4 (microtubule associated protein 4)
- RPL17-C18orf32 (RPL17-C18orf32 readthrough)
- RPL39 (ribosomal protein L39)
- SBF2 (SET binding factor 2)
- FBXL20 (F-box and leucine rich repeat protein 20)
- CDK6 (cyclin dependent kinase 6)
- TMEM123 (transmembrane protein 123)
- NHSL1 (NHS like 1)
- SLC38A1 (solute carrier family 38 member 1)
- TGM2 (transglutaminase 2)
- GNAI1 (G protein subunit alpha i1)
- DCBLD2 (discoidin, CUB and LCCL domain containing 2)
- TMEM41B (transmembrane protein 41B)
- RPS26 (ribosomal protein S26)
- MAP3K14 (mitogen-activated protein kinase kinase kinase 14)
- RPS27A (ribosomal protein S27a)
- TWSG1 (twisted gastrulation BMP signaling modulator 1)
- EPHA5 (EPH receptor A5)
- EDN1 (endothelin 1)
- RPL32 (ribosomal protein L32)
- RPS10 (ribosomal protein S10)
- GCG (glucagon)
- POLR2A (RNA polymerase II subunit A)
- TENM3 (teneurin transmembrane protein 3)
- RPL31 (ribosomal protein L31)
